Organism: Homo sapiens
Source: Harmonizome dataset Tahoe Therapeutics Tahoe 100M Perturbation Atlas
Set type: drug perturbation
Association: gene-drug perturbation associations by differential expression of gene following drug perturbation
Measurement: gene expression by RNA-seq

Increased expression (100):
- GAPDH (glyceraldehyde-3-phosphate dehydrogenase)
- UBC (ubiquitin C)
- FAM13A (family with sequence similarity 13 member A)
- NDRG1 (N-myc downstream regulated 1)
- MKI67 (marker of proliferation Ki-67)
- UBA6 (ubiquitin like modifier activating enzyme 6)
- PHLDA1 (pleckstrin homology like domain family A member 1)
- PRRC2C (proline rich coiled-coil 2C)
- RUNX1 (RUNX family transcription factor 1)
- PTPN12 (protein tyrosine phosphatase non-receptor type 12)
- PABPC1 (poly(A) binding protein cytoplasmic 1)
- MCL1 (MCL1 apoptosis regulator, BCL2 family member)
- PCBP2 (poly(rC) binding protein 2)
- TSC22D2 (TSC22 domain family member 2)
- CCNL1 (cyclin L1)
- ANKRD12 (ankyrin repeat domain 12)
- GSK3B (glycogen synthase kinase 3 beta)
- NGLY1 (N-glycanase 1)
- RBPJ (recombination signal binding protein for immunoglobulin kappa J region)
- P4HA1 (prolyl 4-hydroxylase subunit alpha 1)
- FTH1 (ferritin heavy chain 1)
- MYH9 (myosin heavy chain 9)
- FHIP1A (FHF complex subunit HOOK interacting protein 1A)
- NAMPT (nicotinamide phosphoribosyltransferase)
- FTL (ferritin light chain)
- CES1 (carboxylesterase 1)
- ATP13A3 (ATPase 13A3)
- OGA (O-GlcNAcase)
- LANCL2 (LanC like glutathione S-transferase 2)
- PDE8A (phosphodiesterase 8A)
- KMT2E (lysine methyltransferase 2E (inactive))
- MARK3 (microtubule affinity regulating kinase 3)
- EEF2 (eukaryotic translation elongation factor 2)
- SPAG9 (sperm associated antigen 9)
- HELZ (helicase with zinc finger)
- ADAM17 (ADAM metallopeptidase domain 17)
- P4HB (prolyl 4-hydroxylase subunit beta)
- KDM2A (lysine demethylase 2A)
- ARRDC3 (arrestin domain containing 3)
- KCMF1 (potassium channel modulatory factor 1)
- MT2A (metallothionein 2A)
- ATP2B1 (ATPase plasma membrane Ca2+ transporting 1)
- EIF4A1 (eukaryotic translation initiation factor 4A1)
- ELL2 (elongation factor for RNA polymerase II 2)
- IFNAR2 (interferon alpha and beta receptor subunit 2)
- POFUT4 (protein O-fucosyltransferase 4)
- FNDC3B (fibronectin type III domain containing 3B)
- PTPRJ (protein tyrosine phosphatase receptor type J)
- RASA2 (RAS p21 protein activator 2)
- BLZF1 (basic leucine zipper nuclear factor 1)
- CYP24A1 (cytochrome P450 family 24 subfamily A member 1)
- KDM6A (lysine demethylase 6A)
- EGR1 (early growth response 1)
- ERRFI1 (ERBB receptor feedback inhibitor 1)
- SMG1 (SMG1 nonsense mediated mRNA decay associated PI3K related kinase)
- ARID4B (AT-rich interaction domain 4B)
- ZNF292 (zinc finger protein 292)
- UBE2D3 (ubiquitin conjugating enzyme E2 D3)
- MSN (moesin)
- CSNK1A1 (casein kinase 1 alpha 1)
- RABGEF1 (RAB guanine nucleotide exchange factor 1)
- AKAP13 (A-kinase anchoring protein 13)
- CSNK1E (casein kinase 1 epsilon)
- DYRK1A (dual specificity tyrosine phosphorylation regulated kinase 1A)
- RPS6 (ribosomal protein S6)
- CD99 (CD99 molecule (Xg blood group))
- TMEM165 (transmembrane protein 165)
- HSP90AB1 (heat shock protein 90 alpha family class B member 1)
- RTN4 (reticulon 4)
- TPM3 (tropomyosin 3)
- WASF2 (WASP family member 2)
- RNF24 (ring finger protein 24)
- EP300 (EP300 lysine acetyltransferase)
- PKM (pyruvate kinase M1/2)
- JMJD1C (jumonji domain containing 1C)
- RAB7A (RAB7A, member RAS oncogene family)
- MXI1 (MAX interactor 1, dimerization protein)
- LAMB3 (laminin subunit beta 3)
- ARID2 (AT-rich interaction domain 2)
- RAB6A (RAB6A, member RAS oncogene family)
- RAP1B (RAP1B, member of RAS oncogene family)
- RPS6KA3 (ribosomal protein S6 kinase A3)
- MED13L (mediator complex subunit 13L)
- ARHGAP21 (Rho GTPase activating protein 21)
- LAMC2 (laminin subunit gamma 2)
- VMP1 (vacuole membrane protein 1)
- BRD4 (bromodomain containing 4)
- MACF1 (microtubule actin crosslinking factor 1)
- NDUFV2 (NADH:ubiquinone oxidoreductase core subunit V2)
- RCOR1 (REST corepressor 1)
- TPD52 (tumor protein D52)
- HIVEP2 (HIVEP zinc finger 2)
- NFKB1 (nuclear factor kappa B subunit 1)
- BAZ2A (bromodomain adjacent to zinc finger domain 2A)
- MT1X (metallothionein 1X)
- ZMYM2 (zinc finger MYM-type containing 2)
- OFD1 (OFD1 centriole and centriolar satellite protein)
- FAM193A (family with sequence similarity 193 member A)
- LUC7L3 (LUC7 like 3 pre-mRNA splicing factor)
- ANO6 (anoctamin 6)

Decreased expression (100):
- EGFR (epidermal growth factor receptor)
- TXNRD1 (thioredoxin reductase 1)
- ERO1A (endoplasmic reticulum oxidoreductase 1 alpha)
- CAV1 (caveolin 1)
- RPL35A (ribosomal protein L35a)
- ANXA2 (annexin A2)
- HSPA5 (heat shock protein family A (Hsp70) member 5)
- PDE4D (phosphodiesterase 4D)
- CANX (calnexin)
- AHNAK (AHNAK nucleoprotein)
- SLC7A11 (solute carrier family 7 member 11)
- ATP1B1 (ATPase Na+/K+ transporting subunit beta 1)
- CCND1 (cyclin D1)
- GCLC (glutamate-cysteine ligase catalytic subunit)
- GRAMD1B (GRAM domain containing 1B)
- ACTG1 (actin gamma 1)
- AGAP1 (ArfGAP with GTPase domain, ankyrin repeat and PH domain 1)
- BZW1 (basic leucine zipper and W2 domains 1)
- AGR2 (anterior gradient 2, protein disulphide isomerase family member)
- LPP (LIM domain containing preferred translocation partner in lipoma)
- RPLP1 (ribosomal protein lateral stalk subunit P1)
- STAT1 (signal transducer and activator of transcription 1)
- EFNA5 (ephrin A5)
- INTS6 (integrator complex subunit 6)
- GM2A (ganglioside GM2 activator)
- LGALS12 (galectin 12)
- RPS24 (ribosomal protein S24)
- RNF213 (ring finger protein 213)
- LRP1B (LDL receptor related protein 1B)
- UGDH (UDP-glucose 6-dehydrogenase)
- KRT7 (keratin 7)
- MYOF (myoferlin)
- TMTC2 (transmembrane O-mannosyltransferase targeting cadherins 2)
- KRT18 (keratin 18)
- HSP90AA1 (heat shock protein 90 alpha family class A member 1)
- THSD4 (thrombospondin type 1 domain containing 4)
- ABLIM1 (actin binding LIM protein 1)
- CEACAM6 (CEA cell adhesion molecule 6)
- SMYD3 (SET and MYND domain containing 3)
- HLA-B (major histocompatibility complex, class I, B)
- BIRC3 (baculoviral IAP repeat containing 3)
- CXCL8 (C-X-C motif chemokine ligand 8)
- CCSER1 (coiled-coil serine rich protein 1)
- ZSWIM6 (zinc finger SWIM-type containing 6)
- NCOA7 (nuclear receptor coactivator 7)
- EHBP1 (EH domain binding protein 1)
- PM20D1 (peptidase M20 domain containing 1)
- GFPT1 (glutamine--fructose-6-phosphate transaminase 1)
- IGFBP5 (insulin like growth factor binding protein 5)
- IGF1R (insulin like growth factor 1 receptor)
- HSP90B1 (heat shock protein 90 beta family member 1)
- TPT1 (tumor protein, translationally-controlled 1)
- ANKRD10 (ankyrin repeat domain 10)
- HNRNPA2B1 (heterogeneous nuclear ribonucleoprotein A2/B1)
- RPS25 (ribosomal protein S25)
- PGK1 (phosphoglycerate kinase 1)
- RIMS2 (regulating synaptic membrane exocytosis 2)
- RIGI (RNA sensor RIG-I)
- HOMER1 (homer scaffold protein 1)
- SMIM14 (small integral membrane protein 14)
- PLOD2 (procollagen-lysine,2-oxoglutarate 5-dioxygenase 2)
- LDHA (lactate dehydrogenase A)
- RPL37A (ribosomal protein L37a)
- PTPRM (protein tyrosine phosphatase receptor type M)
- AKR1C1 (aldo-keto reductase family 1 member C1)
- IGFBP3 (insulin like growth factor binding protein 3)
- PDIA3 (protein disulfide isomerase family A member 3)
- RPL37 (ribosomal protein L37)
- PARP14 (poly(ADP-ribose) polymerase family member 14)
- SLC38A2 (solute carrier family 38 member 2)
- LARP1B (La ribonucleoprotein 1B)
- YWHAB (tyrosine 3-monooxygenase/tryptophan 5-monooxygenase activation protein beta)
- PNPT1 (polyribonucleotide nucleotidyltransferase 1)
- RPL30 (ribosomal protein L30)
- EXT1 (exostosin glycosyltransferase 1)
- IMMP2L (inner mitochondrial membrane peptidase subunit 2)
- MAP7 (microtubule associated protein 7)
- HDLBP (high density lipoprotein binding protein)
- MAML3 (mastermind like transcriptional coactivator 3)
- ZBTB20 (zinc finger and BTB domain containing 20)
- MX1 (MX dynamin like GTPase 1)
- SPIRE1 (spire type actin nucleation factor 1)
- SLC33A1 (solute carrier family 33 member 1)
- GOLGB1 (golgin B1)
- KCNMA1 (potassium calcium-activated channel subfamily M alpha 1)
- SP100 (SP100 nuclear body protein)
- NAALADL2 (N-acetylated alpha-linked acidic dipeptidase like 2)
- PATJ (PATJ crumbs cell polarity complex component)
- RPL38 (ribosomal protein L38)
- SLC12A2 (solute carrier family 12 member 2)
- PRKCA (protein kinase C alpha)
- DENND5B (DENN domain containing 5B)
- LRP12 (LDL receptor related protein 12)
- CD55 (CD55 molecule (Cromer blood group))
- ARIH1 (ariadne RBR E3 ubiquitin protein ligase 1)
- RPL39 (ribosomal protein L39)
- HERC4 (HECT and RLD domain containing E3 ubiquitin protein ligase 4)
- RPL31 (ribosomal protein L31)
- MYL12A (myosin light chain 12A)
- GULP1 (GULP PTB domain containing engulfment adaptor 1)

Gene set: Naproxen_NCI-H1573
Naproxen perturbation in NCI-H1573 cell line (Tahoe Therapeutics)
